Set: CPC006 HCT116 6H-4-demethoxydaunorubicin hydrochloride (65)-0.08
Species: Homo sapiens
Database: Enrichr library LINCS L1000 Chem Pert
Set type: genes differentially expressed after treatment with a drug or compound
Resource: https://clue.io/

Up-regulated or higher (77):
AAGAB, ACAA2, ADGRG1, ADH5, ADRB3, AHNAK, AP1M2, APMAP, APOE, ARID5B, ARL4A, ASB4, ASXL2, ATG9A, AURKA, BBS4, BLK, CALM1, CAPZA2, CCDC177, CCL5, CDC40, CDH8, CEP83, CHMP7,
CRB1, CREB3L1, CYCS, DDB2, DDX28, DKFZP434A062, DKK3, DNAI2, DNASE1L1, DPY19L2P2, EBAG9, ELAVL2, ESR1, FAM163A, FTSJ1, GAPDH, GAS2, GDI2, GRTP1, GYS1, HEBP1, HFE, HLF, HLTF, HTR5A,
IL17RC, ISOC1, ITGB3BP, KHNYN, KIF5B, L1CAM, LOC440434, LST1, MTHFD2, NALF2, NFIL3, NFKBIB, NOSIP, NR1H2, NRG1, NUBP2, PLEKHH3, PSMG1, RBMX, SHTN1, SMC3, STXBP1, TCERG1, TIPARP, TOX4,
UBQLN2, WASHC3

Down-regulated or lower (84):
ABCC8, ACTL8, AHI1, AIMP1, ALDOB, ANGPT2, APOOL, ARID3B, ARSD, ASAP3, ATG13, ATN1, ATP5MJ, ATP6V1C1, ATP9A, AURKA, AVEN, BABAM2, BAZ2A, BIRC3, BLVRA, BOP1, C11orf71, C2CD2, CAMK2B,
CAPNS1, CAPRIN1, CD7, CHIC2, CHRD, CHRNA3, CHRNG, CIB2, CNIH1, CNTLN, CREBBP, CRYZ, CYB5B, CYP2R1, DAXX, DDX27, DHRS2, DLGAP1, DOCK6, DSCR4, EID1, ESRRG, FAM234B, FAM50A, GLP2R,
GNAS, GNB1, GNG11, GOLGB1, GRM5, GYG2, GYPA, H2BC8, HBS1L, HCG4B, IDH2, IFNA2, IL15, INPP1, KRT31, MAPKAPK2, MAPKBP1, MMP2, NFKBIA, NPEPL1, NRAS, NTRK2, OR10J1, OXCT1, POLD4,
PPIC, PRUNE1, PSMA7, PSME2, PTBP2, RAI14, REEP4, UGDH, ZNF593
